Organism: Homo sapiens
Source: Enrichr library Disease Perturbations from GEO
Set type: genes differentially expressed in disease samples or models against controls
Resource: http://www.ncbi.nlm.nih.gov/geo/

Up-regulated or higher (238):
HSPA5, MT-ATP6, HBB, RPL37A, ATF3, TIMP2, FAM3D, COL3A1, ANP32B, ZFP36L2, ACTB, RPL13AP6, RPS11, GPX2, FDCSP, CSRP1, PDE9A, FGL2, SGK1, IGKV1OR2-108, PARM1, PLS3, S100A4, TSPAN1, IGL,
TXNIP, DUSP1, CEACAM5, SFN, H3-3B, CHRDL1, TUBB4B, LAMP1, LAPTM5, SNRPD2, KCTD12, NOP58, PMP22, SRGN, TFF1, MYH11, MT-ND3, ITM2B, PRSS8, ARHGDIB, C1S, CD14, TMSB10, SLPI, FABP4,
TUBB3, RPS24, IGLV2-23, CEBPB, FSTL1, SCNN1B, RPL5, ERRFI1, IGHG2, KLF6, FLNA, HLA-DRA, SLC60A1, RPS14P3, ID1, LGALS1, IER2, CCN2, FBLN1, RETREG1, DYNLL1, GLDN, IGLL3P, IGKC, LAPTM4A,
CYAT1, COL1A2, JUNB, SFRP2, SPINK5, PTPRO, ACTA2, LTF, TCIM, HLA-DRB5, CXCR4, CNN1, MGP, TAGLN, DPYSL2, CLEC3B, FOSB, RPS15, UBC, CYBRD1, CLDN3, LCP1, ADM, MRFAP1, IGLV1-36,
ACTG2, HLA-DRB1, ADAMTS1, BMP2, TPM1, GUCA2A, SLC40A1, TUBA1B, PTTG1IP, RNASE1, TMEM200A, HNRNPA3, ATP5F1E, HLA-DPA1, TUBA1A, CKB, RHOB, FOS, PDP1, SYNPO2, BLCAP, CA4, C11orf96, MT1H, TIMP1,
C3, CCL20, HERPUD1, GEM, TPT1, PLA2G2A, PPP1R15B, TMEM176A, HIF1A, SRSF5, HSPB1, VIM, RGS1, ADH1B, RAB5IF, MUC12, ACTG1, IFITM2, LUM, SPARCL1, TSC22D1, ZFP36, VIP, PRAC1, COL6A3,
JUN, MT-ND2, HLA-DQA1, CTSH, DCAF6, FN1, MAFF, HBA1, MS4A12, IER3, DCN, LOC652493, NFKBIA, RHPN2, IGFBP7, GREM1, RPL9, SSR4, CLU, A2M, DUSP6, MXRA7, IFITM3, RND3, TNXA,
GCNT3, CCN1, UBA52, IGK, KLF10, RGS2, IFNGR1, FHL1, RCAN2, IGKV3D-15, MATN2, CAV1, OGN, SERPINF1, SPRY2, SPARC, PLPP3, PLAAT4, SLCO2A1, TUBB, GPX3, LOC728825, GPNMB, MT-CO1, CFD,
EIF1, CEACAM6, EGR1, COL1A1, RPS25, MYLK, CYP3A5, JUND, PSME2, CLDN8, MYL9, AOC1, SLC38A2, MT-ND4, GBP3, SELENOP, IL2RG, TUBA1C, ASS1, PRNP, CD63, LOC100505584, KLF4, S100P, TXNDC5,
CXCL12, MUC13, CXCL13, RPL36, BASP1, PAM, SRPX, CD81, IGLV2-11, MT-CO2, TRIB1, PNRC1, MXD1

Down-regulated or lower (362):
A1CF, ABCG2, ABHD3, ACAA1, ACAA2, ACADM, ACOT13, ACOX1, ACSL5, ACTN4, ADAMDEC1, ADH1C, AFG3L2, AHCYL2, AK3, AKR1B10, AKR1C3, ALDH18A1, ALDH2, ALDOA, ANPEP, ANXA2, ANXA4, APPL2, AQP8,
ARL6IP1, ATP1B1, ATP5F1A, ATP5F1B, ATP5F1C, ATP5MC3, ATP5MG, ATP5MJ, ATP5MK, ATP5PB, ATP5PD, ATP5PF, ATP5PO, ATP6V0D1, BBIP1, BKGD, BOLA3, BSG, BTF3, BTNL8, C19orf33, C2CD5, C3orf85, CA2, CALML4,
CAP1, CAPN2, CAPNS1, CASP7, CAST, CAT, CCL15-CCL14, CCNG1, CD24, CD2AP, CD9, CDC42SE2, CDH1, CDH17, CEACAM1, CEACAM7, CES2, CES3, CFL1, CHP1, CHP2, CIAO2A, CKMT1A, CLCA1, CLCA4,
CLDN7, CMBL, COX4I1, COX5A, COX5B, COX6A1, COX6C, COX7A2, COX7B, COX7C, COX8A, COXFA4L3, CRIP1, CRYBG1, CS, CSTB, CTNNA1, CTSA, CXCL14, CYC1, CYCS, CYFIP1, CYP2B6, CYSTM1, DBI,
DECR1, DHRS11, DHRS9, DLD, DMBT1, DSC2, DSP, EAPP, ECH1, ECHS1, EEF1B2, EEF2, EHF, EIF3L, EMP1, EPB41L4B, ERBB3, ESRP1, ETFA, ETHE1, ETNK1, FABP5, FAM162A, FCGBP, FDFT1,
FTL, FXYD3, GAPDH, GDI2, GHITM, GLTP, GNG5, GPA33, GPD1L, GPR15LG, GPR160, GSKIP, GUCY2C, H2AC6, HADH, HADHA, HADHB, HEPACAM2, HIGD1A, HINT1, HLA-A, HLA-B, HLA-C, HLA-E, HLA-F,
HLA-G, HLA-J, HMGCS2, HMGN1, HNRNPA1, HNRNPK, HPGD, HSD11B2, HSD17B11, HSD17B2, HSPA1A, HSPA1B, HSPA8, IDH1, IFI27, IMPA1, ITLN1, KIFAP3, KRT18, KRT20, KRT8, LDHA, LGALS3, LGALS4, LIMA1,
LITAF, LOC100288092, LRRC19, LYPD8, MAL2, MALAT1, MAOA, MAPK6, MARCKS, MDH2, MGAT4B, MGST1, MGST3, MIR1244-3, MKNK2, MKRN1, MMADHC, MTCH2, MTMR11, MUC2, MVP, MXI1, MYO1D, NACA, NAT1,
NCOA4, NDRG1, NDUFA1, NDUFAB1, NDUFB2, NDUFB5, NDUFC1, NDUFS2, NEURL1B, NFKBIZ, NHERF1, NME7, NQO1, NRARP, NT5C3A, NXPE1, NXPE4, OAS1, OAT, OAZ1, OCIAD2, PABPC1, PABPC3, PANK3, PAPSS2,
PARP4, PBLD, PCK1, PDCD10, PDCD4, PDCD6IP, PDLIM1, PGM1, PHB2, PHYH, PIGR, PIGZ, PKIB, PLAC8, PLOD2, PLS1, PNRC2, PPCS, PPIA, PPP1CC, PRDX1, PRDX5, PRDX6, PRKACB, PROM1,
PRR13, PRR15L, PRXL2A, PTGES3, PTMA, PTMAP5, PTPRF, QARS, RAB1A, RAC1, RAP1B, RBM47, RETSAT, RFK, RNF128, RPL10A, RPL11, RPL12, RPL13A, RPL18AP3, RPL22, RPL23A, RPL26, RPL27, RPL3,
RPL30, RPL31, RPL34, RPL36A, RPL39, RPL41, RPL7, RPL8, RPLP0, RPLP0P6, RPS12, RPS15A, RPS2, RPS23, RPS26, RPS29, RPS3A, RPS4Y1, RPS9, RPSA, RSRP1, S100A14, S100A16, S100A6, SAT1,
SCP2, SDHA, SELENBP1, SELENOF, SEPHS2, SH3YL1, SLC25A3, SLC25A5, SLC25A6, SLC26A2, SLC51A, SLC51B, SLC9A3-OT1, SMAGP, SMIM15, SNX7, SOD1, SPPL2A, SQOR, SRI, ST6GALNAC1, SUCLG1, SUCLG2, SULT1A1, TAX1BP3,
TDP2, TFF3, TM9SF2, TMA7, TMBIM6, TMEM45B, TMEM54, TMSB4X, TMT1B, TNFSF10, TPD52, TSPAN8, TST, TSTD1, TXN, UBB, UBE2A, UGDH, UGP2, UGT1A10, UGT1A8, UGT2B15, UGT2B17, UQCR10, UQCRC1,
UQCRC2, UQCRFS1, UQCRH, UQCRQ, VAMP8, VAV3, VDAC1, WSB2, YBX1, YWHAB, YWHAZ, ZG16

Gene list: Cancer of Colon C0007102 human GSE4107 sample 245
Study: GSE4107
